LIVF001-025
Homo sapiens, Enrichr library LINCS L1000 Chem Pert Consensus Sigs

Set type: genes differentially expressed after treatment with a drug or compound
Resource: https://maayanlab.cloud/sigcom-lincs/#/Download

Up-regulated or higher (245):
NCAM1, PHLDA1, HLA-C, RBP1, CSTA, BZW2, DNAJC6, STAR, FILIP1L, HMG20B, BTG2, CREG1, SCNN1A, RGS2, AKAP12, CEACAM5, SERPINB2, RASA1, EZR, SHB, NPIPB3, PCSK5, DHRS2, RGS13, NDRG3,
TPD52, CBR1, JAG1, TMEM45A, ATP10D, CCN2, PRCP, IFIT1, CDKN1A, WT1, FYN, ADA, ACP5, SYT1, MAN2B1, LPCAT4, BEX4, NME7, DSE, MYOF, CHRNA9, IFI44L, HSPA4L, MNAT1, ANO10,
GALNT6, ID3, DACH1, NUCB2, COL1A1, ITM2C, NSF, KRT23, PGK1, TCEAL9, ASCL1, PDE6D, ZFC3H1, DCTN3, UBE2L6, IFT57, LGALS3BP, DMXL2, TNFRSF21, MMP9, ASAH1, PRKCI, IDH3A, STK38, NDRG1,
FUT1, INSM1, GTF2A2, PTPRE, HS2ST1, GPX3, FHOD3, PEX3, SPATA7, PRKACA, PALLD, EMC2, PDP1, LTA4H, CRABP2, ACO2, BPGM, MOSPD1, CTSB, ACYP1, PKP2, ITGA6, TUFT1, FGD6, MAGEH1,
CHMP5, AMIGO2, NELL2, TCEA2, COL1A2, IFI6, PLA2G7, MLF1, GLA, KCTD12, ENC1, ENPP4, PTPRN2, WLS, TACSTD2, PAPSS1, ATP6V1E1, GRN, RNF167, CACNA2D2, SUSD4, BBX, CHST1, SPARCL1, IPO13,
SLC27A6, SLC25A4, GAS6, IKBKE, CASP2, TIMP1, KLHDC8A, CD9, WWTR1, ADAM9, CDK5RAP3, TIAM1, TFDP2, IFI27, COL3A1, HPSE, TGFA, CAPN2, PTN, CLTB, ZC2HC1A, YME1L1, HTRA1, CRABP1, SH3BGRL,
STX1A, RPS6KA1, CLDN3, MXI1, S100A11, IFI16, LIMA1, TRAPPC3, FBXO11, MCOLN1, IFI44, PAWR, MZB1, ZDHHC13, SPAG16, PRKAR2B, RND3, BSG, ATP6V1D, TMEM35A, CASP10, CALCOCO2, SCPEP1, IFI30, TIGAR,
TCF21, HLA-F, PNP, IGFBP3, PHLDA2, CHST15, HOMER3, HECA, PFKM, RNASE1, NR4A2, SATB2, SLC12A2, KCTD14, RPS5, TMSB15A, OSBPL3, ISG15, FXYD5, LGMN, PROCR, GM2A, WDR47, LRPAP1, POSTN,
FOXO4, BACE2, CCND3, RADX, TRIB2, PPFIBP1, RAB11FIP1, SGCE, CD55, PLS1, ATP1A1, FABP4, SGK1, ADGRG1, PELI1, AMPD2, EIF5A, OAT, TMEM100, SSR3, PPT1, PCSK1, SLC39A6, CALU, DHX16,
BLVRA, CLDND1, CITED2, CLEC2B, CTNND1, MX1, PRSS23, CGA, RIMS3, RARRES1, TBPL1, LIPA, KLK8, RFK, RGCC, ME3, HLA-B, MEIS2, DIPK1A, C1QB

Down-regulated or lower (244):
PSAT1, HHEX, FGFR4, CHFR, F9, JADE1, CYP51A1, SERPINC1, TESC, GATM, ALDH6A1, CPS1, ADCY1, DNAJC9, NUP210, MCM5, PMF1, C5, AGT, ENOSF1, COBLL1, CAMK2N1, CBS, TGFBR3, MTHFD1,
ERBB3, IL1RN, ATF5, PON2, RBP4, XBP1, ZFP36L2, COL18A1, F12, CERS2, LSS, UBE2C, LAMA3, HMGA2, GLUD1, ADI1, ASGR2, ADGRA3, SLC27A2, CCR7, PATZ1, GLUD2, ETNPPL, ADH1B, ZBTB16,
MTTP, WSB2, ENPP2, F5, APOM, UGT2B28, SERPIND1, CPB2, PAH, SET, CBX5, VTN, CTPS1, ABCC6, PCBP2, TES, LIG1, SLC2A2, FGA, TMEM97, TSPAN6, BRD3, PTGIS, PRAME, BIRC5,
CPN1, SORBS3, YKT6, HPD, DUSP3, TYMS, HGD, NETO2, PON3, RGS5, MSMO1, LRP5, ACSL1, TFR2, GREB1, ARPP19, FADS1, CXCL2, UPB1, EGFR, GRB10, ST7, TF, ARL6IP1, CAPNS1,
FASN, PROS1, SEMA6A, PDGFA, APOA2, NME4, DENND5A, TIMM9, FOXM1, TP53, STC2, GNAS, SELL, ZBED1, PFN1, APOH, ACAT2, QPRT, AUTS2, APOA1, HPGD, LRIG1, NID1, F2, CMPK1,
DKK1, SCD, A1CF, FMO5, ALDH8A1, DHCR7, WTAP, S100A10, APOB, SERPINF2, EBP, DTX4, NFKBIA, CX3CL1, MTHFD2, MID1IP1, TBL1X, ABAT, NNT, ERBB2, SLC6A1, RRAS2, NACC2, NR2F6, HSPA4,
PTX3, IGHMBP2, SULT2A1, SERPINA1, SLC2A4RG, MAPK6, PEBP1, PRMT1, PDZK1, NIPSNAP1, TACC3, HMGN2, DDX21, FGFR3, CYP2C9, ELOVL2, IGFBP1, PPIF, ITIH3, SAMD4A, PBLD, COL9A3, HMGB2, CHPT1, SRC,
ATP6V0E2, SIAH2, F7, TFF1, TFPI, APOE, ITIH2, TIMELESS, AMBP, CEBPA, CLIC3, SLC37A4, FLNA, SUCLG2, LEPR, TTR, APOC2, CEBPG, BASP1, ELF1, NFKB1, FGG, C4BPA, PPM1H, ZNF512B,
IGF2BP3, SETD5, FST, TSKU, DHTKD1, FBXW4, HNMT, STOM, HMGCS2, C1RL, SDC2, PITX1, DLC1, FADS2, SERPINA4, IRS2, HLF, CD69, SUV39H1, AKAP7, ZWINT, SUMO3, SNX5, MRPS16, FKBP11,
SLC25A15, TM4SF4, DHCR24, SHLD2, SLCO1B3, PGAM1, KIF20A, CFLAR, APOC3, AHSG, AKR1D1, TSPYL5, CIRBP, UGT2B15, PCLAF, FGL1, FGB, SC5D, TNFAIP6
